Gene list: ticlopidine-4074
Species: Homo sapiens
Database: Harmonizome dataset CMAP Signatures of Differentially Expressed Genes for Small Molecules
Set type: small molecule perturbation
Association: gene-small molecule associations by differential expression of gene following small molecule perturbation
Measurement: gene expression by microarray

Increased expression (96):
- ACRV1 (acrosomal vesicle protein 1)
- ADD2 (adducin 2)
- ALDOB (aldolase, fructose-bisphosphate B)
- APOE (apolipoprotein E)
- ARNT2 (aryl hydrocarbon receptor nuclear translocator 2)
- ATP8A2 (ATPase phospholipid transporting 8A2)
- BAZ2A (bromodomain adjacent to zinc finger domain 2A)
- BEGAIN (brain enriched guanylate kinase associated)
- C11orf21 (chromosome 11 open reading frame 21)
- C2CD2L (C2CD2 like)
- C3 (complement C3)
- CACNG4 (calcium voltage-gated channel auxiliary subunit gamma 4)
- CCDC33 (coiled-coil domain containing 33)
- CCKAR (cholecystokinin A receptor)
- CD247 (CD247 molecule)
- CEACAM5 (CEA cell adhesion molecule 5)
- CEND1 (cell cycle exit and neuronal differentiation 1)
- CIC (capicua transcriptional repressor)
- COL10A1 (collagen type X alpha 1 chain)
- CXCR3 (C-X-C motif chemokine receptor 3)
- CYP4F8 (cytochrome P450 family 4 subfamily F member 8)
- ECE2 (endothelin converting enzyme 2)
- ENPP2 (ectonucleotide pyrophosphatase/phosphodiesterase 2)
- EPX (eosinophil peroxidase)
- EVX1 (even-skipped homeobox 1)
- EXOSC1 (exosome component 1)
- FBXW4P1 (F-box and WD repeat domain containing 4 pseudogene 1)
- FRK (fyn related Src family tyrosine kinase)
- G3BP1 (G3BP stress granule assembly factor 1)
- GJA4 (gap junction protein alpha 4)
- GLB1L (galactosidase beta 1 like)
- HAAO (3-hydroxyanthranilate 3,4-dioxygenase)
- HBB (hemoglobin subunit beta)
- HNF4A (hepatocyte nuclear factor 4 alpha)
- HS6ST1 (heparan sulfate 6-O-sulfotransferase 1)
- ICOSLG (inducible T cell costimulator ligand)
- IMPG2 (interphotoreceptor matrix proteoglycan 2)
- ITPR2 (inositol 1,4,5-trisphosphate receptor type 2)
- KANK3 (KN motif and ankyrin repeat domains 3)
- KCNE4 (potassium voltage-gated channel subfamily E regulatory subunit 4)
- KIF25 (kinesin family member 25)
- KRT38 (keratin 38)
- KSR1 (kinase suppressor of ras 1)
- L3MBTL1 (L3MBTL histone methyl-lysine binding protein 1)
- LEP (leptin)
- LILRB3 (leukocyte immunoglobulin like receptor B3)
- LMX1B (LIM homeobox transcription factor 1 beta)
- LRRC61 (leucine rich repeat containing 61)
- LRRFIP1 (LRR binding FLII interacting protein 1)
- LSP1 (lymphocyte specific protein 1)
- MAN2A2 (mannosidase alpha class 2A member 2)
- MAPK8IP1 (mitogen-activated protein kinase 8 interacting protein 1)
- MEFV (MEFV innate immunity regulator, pyrin)
- MLLT10 (MLLT10 histone lysine methyltransferase DOT1L cofactor)
- MRTFA (myocardin related transcription factor A)
- MSR1 (macrophage scavenger receptor 1)
- NCALD (neurocalcin delta)
- NFATC4 (nuclear factor of activated T cells 4)
- NR0B2 (nuclear receptor subfamily 0 group B member 2)
- NRXN2 (neurexin 2)
- OSM (oncostatin M)
- PAOX (polyamine oxidase)
- PDE4DIP (phosphodiesterase 4D interacting protein)
- PDE5A (phosphodiesterase 5A)
- PHAF1 (phagophore assembly factor 1)
- PIGR (polymeric immunoglobulin receptor)
- PPARD (peroxisome proliferator activated receptor delta)
- PTCH1 (patched 1)
- PTGDS (prostaglandin D2 synthase)
- RHAG (Rh associated glycoprotein)
- RNF122 (ring finger protein 122)
- RYR1 (ryanodine receptor 1)
- SARM1 (sterile alpha and TIR motif containing 1)
- SEMA3F (semaphorin 3F)
- SFRP1 (secreted frizzled related protein 1)
- SH3PXD2A (SH3 and PX domains 2A)
- SIGLEC6 (sialic acid binding Ig like lectin 6)
- SLC22A14 (solute carrier family 22 member 14)
- SLC39A9 (solute carrier family 39 member 9)
- SLC6A11 (solute carrier family 6 member 11)
- SNTB1 (syntrophin beta 1)
- SPN (sialophorin)
- STOML1 (stomatin like 1)
- SULT2B1 (sulfotransferase family 2B member 1)
- TAT (tyrosine aminotransferase)
- TBX1 (T-box transcription factor 1)
- TCF3 (transcription factor 3)
- TLX2 (T cell leukemia homeobox 2)
- TMPRSS11E (transmembrane serine protease 11E)
- TP63 (tumor protein p63)
- TRPM6 (transient receptor potential cation channel subfamily M member 6)
- USH1C (USH1 protein network component harmonin)
- VAC14 (VAC14 component of PIKFYVE complex)
- VPS53 (VPS53 subunit of GARP complex)
- ZNF613 (zinc finger protein 613)
- ZNRF4 (zinc and ring finger 4)

Decreased expression (99):
CPLANE1, FURIN, TUBG2, PLD3, GLS2, ACVR2B, NSMF, FOXC1, PCSK7, ZNF215, EFNA3, KDM5C, EPN3, CTSK, OR2F1, PAIP2B, TMEM62, OSBP2, ALPK1, ZNF276, ZCCHC2, SEZ6L2, CTC1, LIME1, FHIP2B,
ZW10, NUP62CL, ACAD10, CHCHD3, CDK6, LIF, STARD5, GPRASP1, TMEM156, TRAPPC13, APBB3, SETD1B, SLC25A23, PLEKHO1, KBTBD4, DAGLA, SFXN3, EN1, ZNF623, HYAL3, GTF2A1, TMEM209, ABCA5, HDHD3, ZNF76,
INPP5A, STEAP4, PRR15L, USP18, OSR2, SIRT6, CARD8, TBX3, SLC46A3, FAM13B, SLC17A5, CHRDL1, PHLDA3, SAYSD1, RWDD2A, KIF18B, SLC12A7, FGF13, NDE1, TKFC, MCC, STARD13, PTGS2, IRF2BP1, KCNJ12,
XRCC3, NRSN2, MFGE8, NXPH4, H1-3, PDK4, STEEP1, FUT1, ZNF702P, PDZK1, NOL12, DIXDC1, ZNF324, GIT1, PLCB3, DYNC1I1, BFSP1, NR1H3, PRR16, ULK1, PLEKHA6, MTHFD2L, SOD3, DNAJC3
